Organism: Homo sapiens
Source: Harmonizome dataset Tahoe Therapeutics Tahoe 100M Perturbation Atlas
Set type: drug perturbation
Association: gene-drug perturbation associations by differential expression of gene following drug perturbation
Measurement: gene expression by RNA-seq

Increased expression (100):
MT2A, PITPNC1, ROBO2, IGFBP3, THSD4, PDE4D, VIM, DOCK4, ERO1A, SERPINE2, HLA-A, HLA-B, LDHA, STC1, COXFA4L3, GBE1, NDRG1, BASP1, FNDC3B, PYGL, FAM107B, SMOC1, CMIP, SAMD4A, ALCAM,
ANGPTL4, CALM1, ARHGAP26, IGF2, PHLDB2, LOC102724023, IL6, IMMP2L, OSMR, VPS13B, GLIS3, FLNB, ZBTB20, HIVEP2, AGAP1, S100A6, EGR1, GAPDH, ITGA2, BNIP3L, B2M, IGFBP4, ATXN1, SHANK2, ASPH,
CXCL8, SVIL, DOCK5, FMNL2, ARIH1, PRDX1, SIPA1L1, NF1, CYP24A1, EGFR, NAV3, POTEF, KYNU, MCL1, DSE, MT1X, EXOC6B, CUX1, CD44, P4HB, KCNMA1, ACTN1, NBEAL1, ZC3HAV1, TNFAIP8,
TTC28, TPT1, SOD2, TBC1D8, RAB2A, CSGALNACT1, MAP4K4, MYADM, ASAP1, TBC1D5, FOXP1, UBXN4, GSK3B, MAP1B, MTHFD1L, TCF12, ANO6, MSN, INHBA, PATJ, USP34, ANKRD12, CDCP1, NEBL, TPI1

Decreased expression (100):
FTL, HSPA5, HSP90B1, PTMA, RPL23, RPLP1, TMSB10, RPL19, SLC38A1, ZFAND3, PABPC1, HNRNPA2B1, USP3, TFPI2, RBM39, ITGB1, GRAMD1B, TXNRD1, DYNC1H1, PFDN2, RAD21, RTN4, AP2B1, ACTG1, KHDC4,
NPM1, EIF3H, HIF1A, APP, RPL8, YBX1, SLC2A3, WDR43, HSP90AB1, RPL5, YWHAE, RPL4, CYRIB, RPS21, ZNF292, NFAT5, RHEB, SF3B2, HNRNPU, NPR2, RPL36, RPS4Y1, TAF1D, MARCHF6, HMGB1,
PPP3CA, CHN1, KIF5B, NQO1, FUS, TPD52, TMEM123, CALM2, CANX, PPP2R2A, SEMA3C, RPL7, RPS5, CCT5, WTAP, RPS20, MATR3, PSMC6, CAPZA2, YBX3, YWHAZ, SPTBN1, RPS29, FGB, PRKDC,
EEF2, NOP58, EIF4A1, PUM1, ZNF207, BHLHE40, KDM3A, RAB1A, ENAH, LANCL1, RPL13A, RPL34, PDIA3, TAX1BP1, MKLN1, RNF145, GNAI1, RPS23, DHX9, JAK1, UBE2D3, ANLN, EIF4A2, MTF2, ILF2

Set: 18β-Glycyrrhetinic acid_NCI-H2030
18β-Glycyrrhetinic acid perturbation in NCI-H2030 cell line (Tahoe Therapeutics)
